Organism: Homo sapiens
Source: Harmonizome dataset LINCS L1000 CMAP Signatures of Differentially Expressed Genes for Small Molecules
Set type: small molecule perturbation
Association: gene-small molecule associations by differential expression of gene following small molecule perturbation
Measurement: gene expression by L1000 assay

Increased expression (13):
- ARG1 (arginase 1)
- ARPP19 (cAMP regulated phosphoprotein 19)
- CEBPB (CCAAT enhancer binding protein beta)
- CST3 (cystatin C)
- CXCL14 (C-X-C motif chemokine ligand 14)
- FADS2 (fatty acid desaturase 2)
- GAD1 (glutamate decarboxylase 1)
- GLUL (glutamate-ammonia ligase)
- IDH2 (isocitrate dehydrogenase (NADP(+)) 2)
- MNAT1 (MNAT1 component of CDK activating kinase)
- NPRL2 (NPR2 like, GATOR1 complex subunit)
- S100P (S100 calcium binding protein P)
- SUCLA2 (succinate-CoA ligase ADP-forming subunit beta)

Decreased expression (55):
- 1060P11.3
- AKAP12 (A-kinase anchoring protein 12)
- AREG (amphiregulin)
- ASS1 (argininosuccinate synthase 1)
- C1orf116 (chromosome 1 open reading frame 116)
- CD24 (CD24 molecule)
- CD55 (CD55 molecule (Cromer blood group))
- CKB (creatine kinase B)
- CREB1 (cAMP responsive element binding protein 1)
- CYP4B1 (cytochrome P450 family 4 subfamily B member 1)
- DES (desmin)
- DHRS2 (dehydrogenase/reductase 2)
- EFS (embryonal Fyn-associated substrate)
- EMP1 (epithelial membrane protein 1)
- FHL1 (four and a half LIM domains 1)
- FHOD3 (formin homology 2 domain containing 3)
- FN1 (fibronectin 1)
- FOLR1 (folate receptor alpha)
- GAS1 (growth arrest specific 1)
- HES1 (hes family bHLH transcription factor 1)
- ID1 (inhibitor of DNA binding 1)
- ID2 (inhibitor of DNA binding 2)
- ID4 (inhibitor of DNA binding 4)
- KCNK3 (potassium two pore domain channel subfamily K member 3)
- KRT13 (keratin 13)
- LAMP3 (lysosome associated membrane protein 3)
- MAOB (monoamine oxidase B)
- MIR22HG (MIR22 host gene)
- MYBPC1 (myosin binding protein C1)
- NEB (nebulin)
- NEFH (neurofilament heavy chain)
- NPIPB3 (nuclear pore complex interacting protein family member B3)
- NR2F1 (nuclear receptor subfamily 2 group F member 1)
- NR4A2 (nuclear receptor subfamily 4 group A member 2)
- NR4A3 (nuclear receptor subfamily 4 group A member 3)
- PEG10 (paternally expressed 10)
- PEG3 (paternally expressed 3)
- PHACTR2 (phosphatase and actin regulator 2)
- PPL (periplakin)
- PRKAR1A (protein kinase cAMP-dependent type I regulatory subunit alpha)
- RAB11FIP1 (RAB11 family interacting protein 1)
- RGCC (regulator of cell cycle)
- RHOBTB3 (Rho related BTB domain containing 3)
- RNF128 (ring finger protein 128)
- RRS1 (regulator of ribosome synthesis 1)
- SERPINB2 (serpin family B member 2)
- SERTAD2 (SERTA domain containing 2)
- SLC5A3 (solute carrier family 5 member 3)
- SRPX (sushi repeat containing protein X-linked)
- TACSTD2 (tumor associated calcium signal transducer 2)
- TGFBR2 (transforming growth factor beta receptor 2)
- TUBB6 (tubulin beta 6 class V)
- UBE2J1 (ubiquitin conjugating enzyme E2 J1)
- XIST (X inactive specific transcript)
- ZBED2 (zinc finger BED-type containing 2)

Gene list: BRD-A47714657_2-methoxy-5-((6-methoxy-1,2,3,4-tetrahydroisoquinolin-1-yl)methyl)phenol KCR-2_HA1E_24.0_h_10.0_um
